Organism: Homo sapiens
Source: Harmonizome dataset Carcinogenome Chemical Perturbation Carcinogenicity Signatures
Set type: small molecule perturbation
Association: gene-small molecule perturbation associations by differential expression of gene following small molecule perturbation
Measurement: gene expression by L1000 assay

Increased expression (92):
- CYCS (cytochrome c, somatic)
- TESK1 (testis associated actin remodelling kinase 1)
- ALDOC (aldolase, fructose-bisphosphate C)
- CYB561 (cytochrome b561)
- IKZF1 (IKAROS family zinc finger 1)
- KIF5C (kinesin family member 5C)
- MYLK (myosin light chain kinase)
- MOK (MOK protein kinase)
- SSBP2 (single stranded DNA binding protein 2)
- KCNK1 (potassium two pore domain channel subfamily K member 1)
- NOL3 (nucleolar protein 3)
- CNPY3 (canopy FGF signaling regulator 3)
- ZFP36 (ZFP36 zinc finger CCCH-type)
- GARRE1 (granule associated Rac and RHOG effector 1)
- PRKCH (protein kinase C eta)
- LCN2 (lipocalin 2)
- E2F2 (E2F transcription factor 2)
- FAIM (Fas apoptotic inhibitory molecule)
- CCNF (cyclin F)
- RPIA (ribose 5-phosphate isomerase A)
- HLA-DRA (major histocompatibility complex, class II, DR alpha)
- OXCT1 (3-oxoacid CoA-transferase 1)
- CBR3 (carbonyl reductase 3)
- FAAP100 (FA core complex associated protein 100)
- WASF3 (WASP family member 3)
- MAP7 (microtubule associated protein 7)
- PHC1 (polyhomeotic homolog 1)
- HEBP1 (heme binding protein 1)
- LPAR2 (lysophosphatidic acid receptor 2)
- ADAT1 (adenosine deaminase tRNA specific 1)
- NMU (neuromedin U)
- GNAZ (G protein subunit alpha z)
- YTHDF1 (YTH N6-methyladenosine RNA binding protein F1)
- FAM107A (family with sequence similarity 107 member A)
- PTPN6 (protein tyrosine phosphatase non-receptor type 6)
- RBM34 (RNA binding motif protein 34)
- TIAM1 (TIAM Rac1 associated GEF 1)
- ZNF354A (zinc finger protein 354A)
- DDX41 (DEAD-box helicase 41)
- RNF44 (ring finger protein 44)
- GID8 (GID complex subunit 8 homolog)
- DDX46 (DEAD-box helicase 46)
- TBPL1 (TATA-box binding protein like 1)
- FCHO1 (FCH and mu domain containing endocytic adaptor 1)
- HIRA (histone cell cycle regulator)
- NACAD (NAC alpha domain containing)
- KIF20A (kinesin family member 20A)
- NLRP4 (NLR family pyrin domain containing 4)
- RFNG (RFNG O-fucosylpeptide 3-beta-N-acetylglucosaminyltransferase)
- DYRK3 (dual specificity tyrosine phosphorylation regulated kinase 3)
- TXNRD1 (thioredoxin reductase 1)
- CREB3L4 (cAMP responsive element binding protein 3 like 4)
- PRPSAP1 (phosphoribosyl pyrophosphate synthetase associated protein 1)
- TMBIM4 (transmembrane BAX inhibitor motif containing 4)
- RGPD1 (RANBP2 like and GRIP domain containing 1)
- CT55 (cancer/testis antigen 55)
- ST3GAL1 (ST3 beta-galactoside alpha-2,3-sialyltransferase 1)
- CCL2 (C-C motif chemokine ligand 2)
- PGBD5 (piggyBac transposable element derived 5)
- SCMH1 (Scm polycomb group protein homolog 1)
- CHI3L1 (chitinase 3 like 1)
- ZIM3 (zinc finger imprinted 3)
- WDTC1 (WD and tetratricopeptide repeats 1)
- OS9 (OS9 endoplasmic reticulum lectin)
- CCDC91 (coiled-coil domain containing 91)
- CXCR2 (C-X-C motif chemokine receptor 2)
- STXBP1 (syntaxin binding protein 1)
- ARHGEF18 (Rho/Rac guanine nucleotide exchange factor 18)
- IRAK4 (interleukin 1 receptor associated kinase 4)
- UBE2Q1 (ubiquitin conjugating enzyme E2 Q1)
- LRP10 (LDL receptor related protein 10)
- PLSCR1 (phospholipid scramblase 1)
- BAG3 (BAG cochaperone 3)
- ADSS2 (adenylosuccinate synthase 2)
- NUCB2 (nucleobindin 2)
- CAPN1 (calpain 1)
- DCUN1D4 (defective in cullin neddylation 1 domain containing 4)
- RAP1GAP2 (RAP1 GTPase activating protein 2)
- PRKX (protein kinase cAMP-dependent X-linked catalytic subunit)
- ZNF215 (zinc finger protein 215)
- TBC1D9B (TBC1 domain family member 9B)
- KLRG1 (killer cell lectin like receptor G1)
- FAM193B (family with sequence similarity 193 member B)
- ZNRF2 (zinc and ring finger 2)
- CBFA2T3 (CBFA2/RUNX1 partner transcriptional co-repressor 3)
- FES (FES proto-oncogene, tyrosine kinase)
- EXOC3 (exocyst complex component 3)
- SLC25A44 (solute carrier family 25 member 44)
- TMEM132A (transmembrane protein 132A)
- USP11 (ubiquitin specific peptidase 11)
- SLC6A3 (solute carrier family 6 member 3)
- UBE2V1 (ubiquitin conjugating enzyme E2 V1)

Decreased expression (93):
- IARS2 (isoleucyl-tRNA synthetase 2, mitochondrial)
- TLCD3A (TLC domain containing 3A)
- SPAG4 (sperm associated antigen 4)
- ADI1 (acireductone dioxygenase 1)
- TIMM9 (translocase of inner mitochondrial membrane 9)
- HERPUD1 (homocysteine inducible ER protein with ubiquitin like domain 1)
- ALDH1A1 (aldehyde dehydrogenase 1 family member A1)
- CCNB2 (cyclin B2)
- CDC20 (cell division cycle 20)
- PCNA (proliferating cell nuclear antigen)
- AGL (amylo-alpha-1,6-glucosidase and 4-alpha-glucanotransferase)
- IFRD2 (interferon related developmental regulator 2)
- AZGP1 (alpha-2-glycoprotein 1, zinc-binding)
- HEATR1 (HEAT repeat containing 1)
- LOC124907782 (dual specificity protein phosphatase 22)
- NEDD4 (NEDD4 E3 ubiquitin protein ligase)
- SH3D19 (SH3 domain containing 19)
- NGRN (neugrin, neurite outgrowth associated)
- RGS2 (regulator of G protein signaling 2)
- NFKBIE (NFKB inhibitor epsilon)
- FHL2 (four and a half LIM domains 2)
- SNX11 (sorting nexin 11)
- LSM6 (LSM6 homolog, U6 small nuclear RNA and mRNA degradation associated)
- PRKG2 (protein kinase cGMP-dependent 2)
- NPDC1 (neural proliferation, differentiation and control 1)
- WASHC4 (WASH complex subunit 4)
- TOR1A (torsin family 1 member A)
- CD58 (CD58 molecule)
- LSM5 (LSM5 homolog, U6 small nuclear RNA and mRNA degradation associated)
- PECR (peroxisomal trans-2-enoyl-CoA reductase)
- BZW2 (basic leucine zipper and W2 domains 2)
- LGMN (legumain)
- NAT10 (N-acetyltransferase 10)
- GFOD1 (Gfo/Idh/MocA-like oxidoreductase domain containing 1)
- SUPV3L1 (Suv3 like RNA helicase)
- DOK2 (docking protein 2)
- HOXA5 (homeobox A5)
- PDIA5 (protein disulfide isomerase family A member 5)
- CYB561D2 (cytochrome b561 family member D2)
- UTP20 (UTP20 small subunit processome component)
- SLAMF1 (signaling lymphocytic activation molecule family member 1)
- BCL7B (BAF chromatin remodeling complex subunit BCL7B)
- ADGRA2 (adhesion G protein-coupled receptor A2)
- EIF2D (eukaryotic translation initiation factor 2D)
- ATP8B4 (ATPase phospholipid transporting 8B4 (putative))
- CDC73 (cell division cycle 73)
- IARS1 (isoleucyl-tRNA synthetase 1)
- TMEM14B (transmembrane protein 14B)
- XPO4 (exportin 4)
- COG2 (component of oligomeric golgi complex 2)
- CTSG (cathepsin G)
- PLEKHJ1 (pleckstrin homology domain containing J1)
- MYL11 (myosin light chain 11)
- LTA (lymphotoxin alpha)
- TNNC2 (troponin C2, fast skeletal type)
- HNMT (histamine N-methyltransferase)
- PPM1A (protein phosphatase, Mg2+/Mn2+ dependent 1A)
- PSMD3 (proteasome 26S subunit, non-ATPase 3)
- MYOZ1 (myozenin 1)
- KLHL21 (kelch like family member 21)
- MYH2 (myosin heavy chain 2)
- POGLUT2 (protein O-glucosyltransferase 2)
- IBTK (inhibitor of Bruton tyrosine kinase)
- TNNI2 (troponin I2, fast skeletal type)
- RFX7 (regulatory factor X7)
- GATC (glutamyl-tRNA amidotransferase subunit C)
- ATP2A1 (ATPase sarcoplasmic/endoplasmic reticulum Ca2+ transporting 1)
- CTNNA3 (catenin alpha 3)
- TEX10 (testis expressed 10)
- RYK (receptor like tyrosine kinase)
- EPS8L3 (EPS8 signaling adaptor L3)
- LTN1 (listerin E3 ubiquitin protein ligase 1)
- COL5A2 (collagen type V alpha 2 chain)
- PPP2R2A (protein phosphatase 2 regulatory subunit Balpha)
- ID2 (inhibitor of DNA binding 2)
- CCDC7 (coiled-coil domain containing 7)
- INTS14 (integrator complex subunit 14)
- SFRP1 (secreted frizzled related protein 1)
- SEMA3C (semaphorin 3C)
- RNF167 (ring finger protein 167)
- ITGAV (integrin subunit alpha V)
- MOXD1 (monooxygenase DBH like 1)
- PARG (poly(ADP-ribose) glycohydrolase)
- SLC39A1 (solute carrier family 39 member 1)
- COA3 (cytochrome c oxidase assembly factor 3)
- FBRS (fibrosin)
- PSTPIP1 (proline-serine-threonine phosphatase interacting protein 1)
- NKRF (NFKB repressing factor)
- TCTN1 (tectonic family member 1)
- SLC25A36 (solute carrier family 25 member 36)
- PCK2 (phosphoenolpyruvate carboxykinase 2, mitochondrial)
- CISH (cytokine inducible SH2 containing protein)
- FLVCR2 (FLVCR choline and putative heme transporter 2)

Gene list: CRCGN008_HEPG2_24H:E08
tin (ii) chloride 19.8 um perturbation at 24 h in HEPG2 (Carcinogenome)
